# BRD-K23931216_-666_MCF7_6.0_h_10.0_um

Organism: Homo sapiens
Source: Harmonizome dataset LINCS L1000 CMAP Signatures of Differentially Expressed Genes for Small Molecules
Set type: small molecule perturbation
Association: gene-small molecule associations by differential expression of gene following small molecule perturbation
Measurement: gene expression by L1000 assay

Increased expression (33):
- ARG2 (arginase 2)
- TMEM47 (transmembrane protein 47)
- HSPA1A (heat shock protein family A (Hsp70) member 1A)
- APOC1 (apolipoprotein C1)
- GEM (GTP binding protein overexpressed in skeletal muscle)
- ASNS (asparagine synthetase (glutamine-hydrolyzing))
- EXT1 (exostosin glycosyltransferase 1)
- TFPI2 (tissue factor pathway inhibitor 2)
- PDE4D (phosphodiesterase 4D)
- CHAC1 (ChaC glutathione specific gamma-glutamylcyclotransferase 1)
- EPHA4 (EPH receptor A4)
- CA2 (carbonic anhydrase 2)
- 1060P11.3
- TNFRSF11B (TNF receptor superfamily member 11b)
- CTH (cystathionine gamma-lyase)
- GPX3 (glutathione peroxidase 3)
- LOC100505650
- RASGRP1 (RAS guanyl releasing protein 1)
- SOD2 (superoxide dismutase 2)
- RGS2 (regulator of G protein signaling 2)
- FN1 (fibronectin 1)
- CHMP4A (charged multivesicular body protein 4A)
- NPTX2 (neuronal pentraxin 2)
- RAB4A (RAB4A, member RAS oncogene family)
- ATP6V1D (ATPase H+ transporting V1 subunit D)
- CHI3L1 (chitinase 3 like 1)
- NUPR1 (nuclear protein 1, transcriptional regulator)
- CDKN2A (cyclin dependent kinase inhibitor 2A)
- SLC75A1 (solute carrier family 75 member 1)
- RCAN1 (regulator of calcineurin 1)
- TRIM2 (tripartite motif containing 2)
- STC2 (stanniocalcin 2)
- TPD52L1 (TPD52 like 1)

Decreased expression (38):
AQP3 ASPN CRISPLD2 DAB2 DAPK1 DDX3Y DKK1 DPYSL3 ECM1 EIF1AY F13A1 FST FXYD3 GAS6 IFI27 IFI44L IPO7 IQGAP1 KCNJ15 LAMB1 LAMP5 MEIS2 MFAP2 MFAP5 MX1
MX2 NUP62 PIP PRKCD RBPMS RPS4Y1 RRP8 SDC1 SPARC TACSTD2 TFAP2B TNS1 TSPAN8
